Experiment: RELA KD HUMAN GSE50588 CREEDSID GENE 2819 DOWN
Species: Homo sapiens
Database: ChEA3 benchmark signatures
Content: genes that go down after a single transcription factor is knocked out, knocked down or overexpressed (GEO study)

Genes (348):
RGCC, SAC3D1, TNFRSF18, ALDH9A1, OTP, TMEM17, ARHGEF40, E2F1, CLK3, NTMT1, TLCD3A, FAM117B, CXCL8, NEO1, SLC35A1, CCND1, GCHFR, MCM8, PLEKHF1, CALHM6, CXXC1, MKNK2, IP6K2, PNOC, HMBS,
FICD, SCD, MARCHF6, ACKR1, RELA, TNFSF13B, LGMN, DDIT4, PTPRE, GM2A, NUP37, RPL37, CMKLR2, NINJ1, SNRPC, HK1, INSIG1, PFKFB3, VCAM1, TUBB2B, AIF1, DNAJB9, PLIN5, BNIP3L, TNFRSF11B,
SHCBP1, DLK2, NKG7, GNA15, KIF26B, FCAR, RELT, ALDOC, VEGFA, MSRB1, TMEM216, STING1, TBC1D17, KCNH6, HOOK1, MORF4L2, GPT2, NUCKS1, TCL1A, SPATS2, ZNF23, SEMA3E, TCF19, IKZF2, ZNF84,
IGSF3, IFRD2, SERPINA1, TNFAIP3, PDXDC1, SNORD13, GJC1, IGFLR1, CAVIN3, HMOX1, SESN2, ANKZF1, LRRC26, CCDC28B, DPYSL2, NDUFAF7, HILPDA, GOLGA6L6, WNT5B, PRPF38A, PRPF40A, SPRY1, PPID, PELO, PIH1D1,
ARRDC3, RFC3, SHF, GATM, POLQ, NUBPL, ASB9, WNT10A, POFUT4, MIR155HG, HAVCR2, SERTAD1, CD82, RSPRY1, SLC2A1, OSTC, KDM2B, HNRNPA3, PAM, TMEM91, NFE2L3, NPL, SLC9A7, NOD2, TMEM107,
GPR153, SLC16A3, CD83, BCAT1, ANKLE2, TNFRSF4, MMP7, PSTPIP1, RNF122, FAM162A, FEZ1, LDHA, SH2B2, CMBL, BHLHE41, CD1C, RPS6KA1, INIP, MCM4, EGLN3, SIT1, CCDC34, SLC8A3, ADM, SGK1,
RAB20, TPI1, TMEM119, KLF10, RAD54B, GJB2, IFNGR2, TK1, PLOD1, IGLL1, NCOA5, SEPTIN6, SPTLC1, TSPAN10, ZNF296, RXRA, COL5A1, ILDR1, TNFRSF9, BLM, FAM216A, CEBPD, DDX51, WDR33, OPTN,
TMA16, RARRES2, ALPP, CXCR4, AQP9, ZBTB25, TREML2, KCNN4, TNFSF14, TAF15, TMOD1, SLC43A3, IL10, OSER1, FAM110A, GDPD1, RIMS3, MAPK13, RNF113A, PFKFB4, FAH, XPC, TBCB, PDSS1, THAP10,
ADAM8, RGS16, CD68, RIMKLA, SLC35E1, ORC6, ZNF549, RMI2, LMOD3, SLC25A36, LMCD1, ZNF80, BHLHE40, PLOD2, WDR54, MED30, TMX3, SDC4, PPME1, JMJD4, TWF2, IL27RA, BAG4, PGK1, SPAG4,
POGLUT1, WDR91, RAD51C, ITIH5, TPT1, STC2, MCMDC2, ZNF395, NIBAN1, ZNF69, APOBEC3B, EHMT1, PHAX, RPL41, FSTL3, POF1B, FGF11, TRIM4, LONP2, PIK3R6, SMAP1, CD69, MCM2, SLC35C1, TYMS,
HCST, ACTA2, SULT1A1, ALOX5AP, GDF15, VAT1, SLFN11, PEX11A, THEM6, SLC44A4, RAD51, GPI, CFD, LRRC1, TPRG1, APAF1, ODAD3, CCN2, TXN2, CAMK1, TMEM45A, CD86, PIGA, CDK5R1, CCL5,
SSTR2, CDC42EP5, CHRNA5, PPT2, MAP3K4, RELB, UPB1, PIM1, BMP6, MAP7D2, VPREB3, HNRNPC, PUS7, GNA13, MIR599, MIMS1, ANKRD37, TMEM200A, CCR10, VAV1, ZNF2, SLC30A7, FSCN1, LCP2, MGAT3,
GFOD2, PDCD7, CLOCK, METTL9, NDRG1, CEACAM1, TYROBP, SIGLEC14, AGO2, POFUT1, MSC, EGLN1, PGM1, TYMSOS, TMEM120A, OAZ2, CAMK1G, BIRC3, KDM3A, XTBD1, RNASET2, NFIL3, KCTD17, FCRL2, IL32,
MRPS23, IL23R, HOTTIP, VGLL4, MBD4, TOPBP1, LILRB3, GZMH, CD70, STAT5A, CCL17, CEL, SLC44A1, ACER3, EGR1, ENO2, ANG, CNR1, SFXN1, ITGA5, ALDOA, ITIH1, ICAM1
